CC-15-MK46_1uM
Homo sapiens, Harmonizome dataset NIBR DRUG-seq U2OS MoA Box Gene Expression Profiles

Dose=1uM, 6-Isopropoxy-9-oxoxanthene-2-carboxylic acid, PTGER2 antagonist targeting PTGER2 (Novartis, 119461)

Link: https://pubchem.ncbi.nlm.nih.gov/compound/119461
Set type: drug perturbation
Association: gene-drug perturbation associations by differential expression of gene following drug perturbation
Measurement: gene expression by RNA-seq

Decreased expression (1):
- CNBD2 (cyclic nucleotide binding domain containing 2)
